CPC006 SW948 6H-phenoxazine-10.0
Homo sapiens, Enrichr library LINCS L1000 Chem Pert

Set type: genes differentially expressed after treatment with a drug or compound
Resource: https://clue.io/

Up-regulated or higher (48):
PDE4DIP, GRM4, TM9SF2, ARHGAP35, CASP1, CBLL1, COL4A3, ESR1, ASRGL1, DNMT3L, EPN2, KRT31, AKR1C2, POU3F2, P2RY13, APOE, ATAD2, JUN, MVB12B, IER3IP1, ADH5, NPRL3, ARHGEF3, C5, PATJ,
REX1BD, PPIA, APEH, CCKAR, DPYSL4, HMOX1, NPR1, CA14, CCL25, ASAP2, HTR5A, SLC19A4P, DDX31, COCH, IL22RA1, FRMPD1, MOG, CCDC30, NEU2, CCHCR1, PPFIBP2, CDC14A, KCNK5

Down-regulated or lower (18):
- SDHB (succinate dehydrogenase complex iron sulfur subunit B)
- LMX1B (LIM homeobox transcription factor 1 beta)
- PPID (peptidylprolyl isomerase D)
- FGFR1 (fibroblast growth factor receptor 1)
- GNA12 (G protein subunit alpha 12)
- DNAH3 (dynein axonemal heavy chain 3)
- RXYLT1 (ribitol xylosyltransferase 1)
- EHMT1 (euchromatic histone lysine methyltransferase 1)
- DDX19A (DEAD-box helicase 19A)
- BRCA1 (BRCA1 DNA repair associated)
- ERBB3 (erb-b2 receptor tyrosine kinase 3)
- EHD1 (EH domain containing 1)
- CCL5 (C-C motif chemokine ligand 5)
- TJP1 (tight junction protein 1)
- AKTIP (AKT interacting protein)
- RAI14 (retinoic acid induced 14)
- PRKACA (protein kinase cAMP-activated catalytic subunit alpha)
- CDKN2A (cyclin dependent kinase inhibitor 2A)
